Organism: Homo sapiens
Source: Harmonizome dataset Tahoe Therapeutics Tahoe 100M Perturbation Atlas
Set type: drug perturbation
Association: gene-drug perturbation associations by differential expression of gene following drug perturbation
Measurement: gene expression by RNA-seq

Increased expression (100):
- FLNB (filamin B)
- BCL2L1 (BCL2 like 1)
- DOCK5 (dedicator of cytokinesis 5)
- AHNAK (AHNAK nucleoprotein)
- PLEC (plectin)
- FOXO1 (forkhead box O1)
- ITGA2 (integrin subunit alpha 2)
- PHLDB2 (pleckstrin homology like domain family B member 2)
- DPYD (dihydropyrimidine dehydrogenase)
- SULF1 (sulfatase 1)
- ITGA6 (integrin subunit alpha 6)
- GPRC5A (G protein-coupled receptor class C group 5 member A)
- IL1RAPL1 (interleukin 1 receptor accessory protein like 1)
- OSMR (oncostatin M receptor)
- NRG1 (neuregulin 1)
- RIN2 (Ras and Rab interactor 2)
- EPB41L1 (erythrocyte membrane protein band 4.1 like 1)
- CEMIP (cell migration inducing hyaluronidase 1)
- MSN (moesin)
- SMAD3 (SMAD family member 3)
- MYOF (myoferlin)
- VCL (vinculin)
- PRELID2 (PRELI domain containing 2)
- MECOM (MDS1 and EVI1 complex locus)
- FOXP1 (forkhead box P1)
- SLC45A4 (solute carrier family 45 member 4)
- AOPEP (aminopeptidase O (putative))
- NEK7 (NIMA related kinase 7)
- BLCAP (BLCAP apoptosis inducing factor)
- PODXL (podocalyxin like)
- DHRS3 (dehydrogenase/reductase 3)
- CAPRIN2 (caprin family member 2)
- ARHGAP29 (Rho GTPase activating protein 29)
- BMAL2 (basic helix-loop-helix ARNT like 2)
- BCAR3 (BCAR3 adaptor protein, NSP family member)
- NRIP1 (nuclear receptor interacting protein 1)
- MYH9 (myosin heavy chain 9)
- SMYD3 (SET and MYND domain containing 3)
- CTNND1 (catenin delta 1)
- PLAT (plasminogen activator, tissue type)
- ITSN1 (intersectin 1)
- CUL4B (cullin 4B)
- METTL15 (methyltransferase 15, mitochondrial 12S rRNA N4-cytidine)
- RASAL2 (RAS protein activator like 2)
- RABGAP1L (RAB GTPase activating protein 1 like)
- SEPTIN9 (septin 9)
- ASAP2 (ArfGAP with SH3 domain, ankyrin repeat and PH domain 2)
- ANKRD33B (ankyrin repeat domain 33B)
- SOX13 (SRY-box transcription factor 13)
- ITCH (itchy E3 ubiquitin protein ligase)
- LNPEP (leucyl and cystinyl aminopeptidase)
- NFAT5 (nuclear factor of activated T cells 5)
- CDK6 (cyclin dependent kinase 6)
- MACF1 (microtubule actin crosslinking factor 1)
- HSD17B2 (hydroxysteroid 17-beta dehydrogenase 2)
- ITGBL1 (integrin subunit beta like 1)
- ST3GAL6 (ST3 beta-galactoside alpha-2,3-sialyltransferase 6)
- NCOA3 (nuclear receptor coactivator 3)
- EFNA5 (ephrin A5)
- LUZP1 (leucine zipper protein 1)
- SLTM (SAFB like transcription modulator)
- PALM2AKAP2 (PALM2 and AKAP2 fusion)
- ADAMTS16 (ADAM metallopeptidase with thrombospondin type 1 motif 16)
- CDC42BPA (CDC42 binding protein kinase alpha)
- KDM2A (lysine demethylase 2A)
- DDX60L (DExD/H-box 60 like)
- EXOC6B (exocyst complex component 6B)
- DPYSL2 (dihydropyrimidinase like 2)
- TGM2 (transglutaminase 2)
- ASH1L (ASH1 like histone lysine methyltransferase)
- LAMC1 (laminin subunit gamma 1)
- MINDY2 (MINDY lysine 48 deubiquitinase 2)
- OSBPL3 (oxysterol binding protein like 3)
- EHBP1 (EH domain binding protein 1)
- PDLIM5 (PDZ and LIM domain 5)
- MBNL1 (muscleblind like splicing regulator 1)
- RAB22A (RAB22A, member RAS oncogene family)
- PTK2 (protein tyrosine kinase 2)
- ITGA3 (integrin subunit alpha 3)
- CREB1 (cAMP responsive element binding protein 1)
- PARP4 (poly(ADP-ribose) polymerase family member 4)
- EXOC4 (exocyst complex component 4)
- COG5 (component of oligomeric golgi complex 5)
- BIRC6 (baculoviral IAP repeat containing 6)
- PALLD (palladin, cytoskeletal associated protein)
- SLC6A6 (solute carrier family 6 member 6)
- RERE (arginine-glutamic acid dipeptide repeats)
- MYO9A (myosin IXA)
- PTPN1 (protein tyrosine phosphatase non-receptor type 1)
- DOCK4 (dedicator of cytokinesis 4)
- FER (FER tyrosine kinase)
- CMIP (c-Maf inducing protein)
- PTPN13 (protein tyrosine phosphatase non-receptor type 13)
- ANO6 (anoctamin 6)
- ARHGEF10 (Rho guanine nucleotide exchange factor 10)
- SERINC3 (serine incorporator 3)
- MBD5 (methyl-CpG binding domain protein 5)
- LOXL2 (lysyl oxidase like 2)
- SEMA4B (semaphorin 4B)
- NSMCE2 (NSE2 SUMO ligase component of SMC5/6 complex)

Decreased expression (100):
GAPDH PTMA FTH1 ANXA1 RPS6 MT2A RPS8 TIMP3 B2M TPT1 TMSB10 RPS21 S100A10 HSP90B1 NFATC2 RPLP2 RPLP1 KRT17 RPS19 RPL11 SQSTM1 YBX1 RPS12 RPS13 RPL23
RPS3 IFITM3 HLA-B RPL8 RPL19 RPL12 RPL37 FTL LMNA S100A6 RPS25 PSMA7 RPL26 RPL35A S100A9 HSP90AA1 RPL34 SQLE S100A2 RPL31 PLS3 RPL37A PPDPF HSP90AB1 RPL30
RPS29 RPL27A IFITM1 SH3BGRL3 GNAS RPS20 RPL13A RPL36 RPL35 RPS2 RACK1 RPS23 DSTN MARCKS RPS14 IFI6 RPS27 MT1X RPL5 ABL2 RPL28 LDHA DPM1 NAP1L1 KCNMA1
S100A11 RPS27A HMGA1 RPS24 STC1 RPL32 CD44 IRF2BP2 RPL7A TAF1D EIF1 DDIT4 HLA-A ADM RPL17-C18orf32 NPM1 RPL9 RPS16 RPL39 RPL36A BHLHE40 SLC38A1 RPLP0 RPL21 TRA2A

Set: Dapagliflozin_Hs 766T
Dapagliflozin perturbation in Hs 766T cell line (Tahoe Therapeutics)
